# DNMT3A

Organism: Homo sapiens
Source: Enrichr library LINCS L1000 CRISPR KO Consensus Sigs
Set type: genes differentially expressed after knockdown, knockout, mutation or overexpression of the named gene
Resource: https://maayanlab.cloud/sigcom-lincs/#/Download

Up-regulated or higher (244):
ACP5, ACTN1, ADAM12, ADM, AFTPH, AIM2, ALCAM, ALOX5, ANXA6, ARHGEF2, ARPC1B, ASNS, ATF3, ATG101, ATP2B1, BCL2L13, BCL3, BHLHE41, BIK, BIRC3, BTBD3, CADM1, CCDC88A, CCL20, CCN1,
CD82, CD83, CKAP4, CLTA, COL11A1, COPS7A, COTL1, CRABP2, CRIP1, CRISPLD2, CTSK, CXCL13, CXCL8, DDIT4, DNAJB2, DSTN, DUOX2, DUSP5, ECM1, ELF5, EPB41L4B, EXT1, EYA2, FABP7, FAP,
FCGBP, FEZ1, FOSL1, FOXF2, FXYD3, GABRP, GALNT12, GALNT7, GAS1, GC, GLIPR1, GNAS, GNL2, GPR183, GPRC5A, GPX2, GSDME, HERC6, HILPDA, HK2, HMOX1, HOMER1, HPGD, HSD17B2, HSPB1,
IER5, IFI27, IFI44L, IFI6, IFIT1, IFIT3, IGFBP2, IGFBP4, IKBKE, IL1A, IL1RAP, IL1RN, IL24, INA, IRF7, ISLR, ITGAV, ITPA, JUNB, KDM3A, KIF5C, KMO, KRT13, KRT17, KRT18,
KRT19, KRT7, KYNU, LAMP3, LBH, LGALS1, LGALS3BP, LHFPL2, LIF, LMNA, LPL, LRRC15, LSP1, LUM, MAFF, MAGEA3, MAGEA6, MEIS1, MLPH, MMP11, MMP19, MOCOS, MS4A1, MT1F, MT1G,
MT1H, MT1X, MT2A, MX1, MX2, MXRA5, NES, NKX2-2, NKX3-1, NLRP2, NR4A3, NUPR1, OAS1, OAS2, OBSL1, OLFML2A, OLFML3, P4HA1, P4HA2, PACSIN2, PDE8B, PDGFC, PEA15, PEG10, PHLDA1,
PIP, PITX1, PKM, PLAT, PLEK2, PLIN2, PLK2, PLPP2, PLXNB2, POLD4, PPP1R15A, PPP1R3C, PSG5, PTK7, PTP4A1, PTP4A2, PXDC1, QPCT, QPRT, QSOX1, RAB31, RELB, RGS1, RHOBTB3, RND3,
RNF128, ROBO1, ROPN1B, RRAGA, RRAGC, RRAGD, RRBP1, RRS1, RSAD2, RTN2, SCD5, SDC4, SERPINA3, SERPINF1, SERTAD2, SIX2, SLC2A1, SLC35A2, SLC38A1, SMAD3, SNAI2, SOX10, SOX11, SOX9, SPATS2L,
SPHK1, SPON2, SPRED2, SPRR3, SRD5A1, SSBP2, SSX1, ST3GAL5, STATH, SYT17, TAGLN2, TBC1D9, TCN1, TFRC, TGFBI, TGM2, TIMM17B, TM4SF4, TMED9, TMEM158, TMEM45A, TNFAIP3, TNFSF10, TNFSF9, TNIP1,
TNS3, TPD52, TRAF1, TRAF5, TRIB2, TRIM16, TSC22D1, TUBB6, TUFT1, TYMP, UPK1B, UPK3B, USP18, UTP14A, VEGFA, WDR13, WWC1, YTHDF1, ZYX

Down-regulated or lower (248):
ABCC4, ACADM, ACAT1, ACAT2, ACKR3, ACSM3, ADD3, ADGRA3, ADGRF5, ADGRL2, ADIRF, AKAP8, AKR1C1, AKR1C2, AKR1C3, AKTIP, ALDH1A1, ALDH3A2, ALDH6A1, ALPK3, AMACR, ANK2, ANXA3, AOC1, APOL3,
AQP1, ARG2, ARHGAP29, ASCL1, ASPA, ASRGL1, AZU1, BGN, BMP6, C7, CACNA2D2, CASP2, CAVIN2, CCL2, CCL4, CD200, CD320, CD93, CDC25B, CDH16, CDH5, CFI, CHST15, CLEC2B, CLIC5,
CLU, COBLL1, COL18A1, CPE, CRYL1, CSF2RB, CSF3R, CSGALNACT1, CST7, CTSG, CTSV, CXCL14, CYBB, CYCS, CYFIP2, CYP46A1, CYP4F3, DAD1, DCXR, DENND2D, DHCR24, DHCR7, DLD, DMTF1, DSG1,
DYSF, E2F8, EEF1E1, EFNB2, ELANE, EMCN, EPCAM, ERG, F2RL1, FAM111A, FASN, FBXL5, FBXO3, FBXO5, FERMT1, FGL2, FHL1, FKBP5, FLRT3, FRZB, FZD4, GATA2, GIMAP4, GIMAP6, GLUL,
GNG11, GPD1L, GPER1, GPSM2, GPX3, GSTM3, GULP1, GYG1, GZMA, GZMK, HACD2, HADH, HIC2, HLA-DPA1, HLA-DPB1, HLA-DQA1, HLA-DRA, HMGB3, HOPX, HS3ST3A1, IARS2, ICAM2, ID2, IDE, IFITM2,
IFITM3, IFRD2, IGFBP5, IGLL1, IKZF1, IMPA2, ITM2A, ITSN1, JAG2, LAMP5, LCP2, LDB2, LDOC1, LEF1, LEFTY1, LGR4, LILRA2, LSM5, MAFB, MAN1A1, MAOA, MCM6, MECOM, MERTK, MFNG,
MGP, MMP12, MTUS1, MYH11, MYO5C, NKG7, NPY, NQO2, NR2F2, NR3C1, NRGN, NRP1, P2RY13, PALMD, PCCA, PCCB, PCK1, PCP4, PDE2A, PDGFD, PDZD8, PDZK1, PGD, PGLYRP1, PILRB,
PLAAT4, PLEKHM1, PLN, PLS1, PLS3, PPL, PPP1R13B, PRDX2, PRKD1, PROCR, PRTN3, PSIP1, PTGER2, PTGER3, PTGIS, PTPRE, RAB40B, RAD51AP1, RAG1, RASA4, RASGRP1, RCN2, RDH11, RGS5, RIDA,
RPS4Y1, RUNX1T1, S1PR1, SC5D, SCML1, SCNN1A, SDHD, SELENOT, SERINC5, SERPINA1, SESN1, SFN, SHMT1, SKAP2, SLC19A1, SLC47A1, SNCA, SNRK, SORL1, SOX17, SRGN, STOM, SUCLG2, SYNE2, TARP,
TCF7L2, TECR, TFDP1, TFF3, TFPI2, TGFBR2, THBS4, THSD7A, TLR4, TM7SF2, TMEM126B, TMEM47, TOR1AIP1, TSPAN7, TTC39A, TWSG1, UNC13B, VWF, WWTR1, XPO7, ZBTB16, ZNF423, ZSCAN31
